TYMP
Homo sapiens, Harmonizome dataset LINCS L1000 CMAP CRISPR Knockout Consensus Signatures

thymidine phosphorylase. This gene encodes an angiogenic factor which promotes angiogenesis in vivo and stimulates the in vitro growth of a variety of endothelial cells. It has a highly restricted target cell specificity acting only on endothelial cells. Mutations in this gene have been associated with mitochondrial neurogastrointestinal encephalomyopathy. Multiple alternatively spliced transcript variants have been identified. [provided by RefSeq, Apr 2012] (NCBI Entrez Gene Database, 1890)

Link: https://ncbi.nlm.nih.gov/gene/1890
Set type: gene perturbation
Association: gene-gene associations by differential expression of gene A following perturbation of gene B
Measurement: gene expression by L1000 assay

Increased expression (250):
CA2 DNAJA3 TLCD3A GJA1 FABP4 XIC ADM AQP1 ADAM28 TSPAN13 RGCC ITGA6 SCGB2A2 SLC6A8 TNS3 OXA1L PROM1 SCGB2A1 VWF KCNJ15 MPZL2 UCP2 BID ARNT2 FGFR3
RGS13 ARPP19 PRKD3 CD40 SPARCL1 SLC38A1 KCNK3 CX3CL1 CORO1C SCGB1D2 GALNT14 APEX1 KIF14 OLFM1 CNPY3 CCR7 IDO1 COL18A1 MGLL MTCL1 GSTM3 NEDD9 RCN2 COL4A2 H2AZ2
ANOS1 GAL ANP32A CCNB2 KIF23 MET UPK1B KYNU HILPDA MMP10 NXN ORC1 PLS1 EFHD1 ADCY3 CAV2 BAG1 NME4 KRT17 CRISP3 CXCL14 PEA15 FLRT3 CCNA2 SLC27A2
ACKR3 SPAG16 HSD17B2 ASRGL1 NQO2 CA9 PXDN GRAMD2B MAP7 SCUBE2 FKBP4 SLCO4A1 ZMIZ1 PHB2 ENO2 EIF5B SMARCA1 IMPA2 LAMP3 TM4SF4 TTC39A NDNF EPCAM FASN SPEN
OBSL1 ANXA3 NKTR VPS28 TACSTD2 NFKBIE NPR3 HBB SLC4A4 AQP3 VANGL1 CADM1 CA12 BHLHE41 QPCT FARP1 FAM13A SMAD6 TFRC MAN2A1 BIRC3 CIAO3 PDZK1 COL4A6 FOXM1
COPS7A RC3H2 WFDC1 GBP1 FZD5 DDX21 RAD51AP1 MYH10 TRIM44 CXCL10 NPY1R TNC FOXC1 LGALS2 DST ASPM P2RY14 ALDH5A1 COL8A1 FBXO21 SLC3A1 CD83 MSH6 KIF2A TCF12
CLEC2B SEC14L1 GPC3 NRN1 SLC2A1 KPNA6 SRC FBL HOOK2 AMIGO2 DLD KANK1 LRP5 POLA2 ANO1 RRP1B HSPG2 TNFSF10 B3GALNT1 KRAS BBOX1 RAD23A HNRNPH3 TMEM204 ADAT1
LOX ORMDL2 HLA-DOB MSX1 NAV2 MAP4K3 RASGRP1 HLTF FANCG EHD2 CS ZNF512B TOX3 GRB14 TERF2 KIF20A CAND1 ARHGEF4 PPBP CDCA3 TMSB15A CDC7 LRPPRC CELSR2 GPC4
TXNDC9 SLC14A1 PTCH1 IPO7 EGLN3 ABLIM1 EZR ANPEP AP2M1 FCHSD2 UGT2A3 SERPINB9 DNMT1 CPE SRSF4 IDH2 YIF1A AMDHD2 TESK1 PRKCQ RFC5 MYO5C PIGB CPSF7 MEF2C
CAV1 LCP1 PRPF4 RXYLT1 MNAT1 VCAM1 CNDP2 DNAJC1 MARCKSL1 MN1 SCMH1 ARHGAP25 ENPP4 CHD9 ID3 IRS1 PRPF19 LIG1 TCIM HAVCR1 KMT2A LRRC1 DCK KRT7 COL7A1

Decreased expression (247):
PCNA RPS4Y1 RB1 RCBTB2 CHP1 CCL20 EMP3 S100P LGALS1 PTN ROBO1 S100A10 RARRES1 HERPUD1 POSTN E2F2 CEBPA NIBAN1 DDX3Y THBS2 AKR1C2 ALDH3A2 AKAP12 SFRP4 PRR7
GAS7 ATP2B1 LSM5 ITGAM TGIF1 PRNP CEACAM7 SERPINB2 TMEM158 MAGEA3 SYNE3 CRABP1 SPRY2 VEGFA CES1 EDEM1 P2RX5 CMAHP EIF1AY PCDH9 TARP CD99 ADAM9 GPR137B YBX3
HLA-DRB1 ALB CLEC11A MB ANKRD10 TMX4 JAG1 F3 CRELD2 TSPO PDLIM3 KDM5D POU2AF1 GGH CELF2 CPA3 MPO INHBA SPOCK1 ARF4 PDIA4 CALB1 CEMIP GAS1 DDIT4
CTNNB1 IRS2 ATP8A1 CD9 DSTN SLC2A3 GPX2 COLEC12 LCN2 DSP TYMS ABCA1 DCN CKM MCTP1 TIMP1 TFPI2 IFI27 SULF1 MXRA7 SLC75A1 IFI6 PHLDA2 HMGB2 COL1A2
PDGFRL FCGR2B GDF15 MAF DPYD TTN TUBB2A MYB COL6A3 UPP1 NPC2 S100A11 IFT20 CD38 FGA RNF19B ANK2 GFPT2 CFI FKBP11 AKR1C1 CARMIL1 IFITM3 SEC61G HMOX1
DDX11 SLN PLCB1 AKT3 TAX1BP3 SERPINE2 NUCB2 CTSK AGA FN1 SAMSN1 F12 PACSIN3 CYCS TMC5 ACTA1 SNAI2 SAT1 EIF5 LAMA2 CTH UBB CTSB SPON2 MZB1
CCND2 SLC12A2 MANF JCHAIN MXRA5 ARHGAP6 PARM1 HPSE SLC67A1 GSR COQ8A UBE2J1 SRPX FGB SELENBP1 TNNC2 OSTF1 MOXD1 CD37 COL5A2 VGLL4 LY96 IFITM2 NAMPT CCNG2
DNAJC3 DHCR24 PPIC ARFGAP3 ISLR TMEM176B TMEM255A ANXA6 CLIC1 CD74 CREB3L2 SOS2 ATP10B F13A1 BCL2L1 HLA-DQA1 HP SYBU BIK LPXN MLF1 CEP15 NPTX2 NCF4 IFT25
ADI1 FCGR2A PSMB3 RAP2B LPAR6 EGR2 ALDH1A3 SGMS1 ZNF589 CDKN1A CCL4 FKBP9 LAT2 SNTB2 CNR1 ENC1 SQLE ELF1 IL17RB RPS27L GM2A STEAP1 MKNK2 BSG PDIA3
GPSM3 SATB2 ABCA8 CDC42SE1 SUCLG2 PDE4A TMEM176A CFAP69 MYL1 CEACAM5 C3AR1 GGT5 IGFBP6 PPIB VPS4B RFC2 PLK2 KDELR3 DES AKAP8 ASPN FOXO1
